Organism: Homo sapiens
Source: Harmonizome dataset LINCS L1000 CMAP Chemical Perturbation Consensus Signatures
Set type: small molecule perturbation
Association: gene-small molecule associations by differential expression of gene following small molecule perturbation
Measurement: gene expression by L1000 assay

Increased expression (203):
DHRS1, SLC12A8, DEFB1, PTGIS, MBOAT2, GCNT1, KCNA5, GPX2, ENTPD3, VCAN, TCEAL4, PKP4, GPX7, KCNJ15, NUP133, AMOTL2, PIK3CG, UPK1B, ZCCHC24, BTN2A3P, GUCY1B1, EGFL6, FRMD4B, COL5A1, DRD1,
URI1, SLC17A9, SPON1, CYTIP, C11orf24, IL16, UXT, PFN2, FAT4, RPAP1, SH3PXD2A, EIF4G3, LRRC32, P2RX1, CR1, SPIN1, IQSEC3, GNB5, BHMT2, CCNG1, DNAJC13, LRP6, ITGA4, BICC1, TUT4,
MYLK, CREB3L1, ATP10A, STX11, MAPK9, CCT7, NYNRIN, ARHGEF17, EPHA2, PCMT1, AFG3L2, SUGP2, LHFPL6, HOXA1, RALBP1, COL16A1, FGF7, HSP90AB1, UFL1, RFX3, EPYC, SERPINA10, MYH11, PRSS1, WIPF2,
JUN, ST6GAL1, PIK3R4, MXD1, RBBP8, DRC11, HOXB2, PMAIP1, PDGFRB, CD38, NCOA6, NME5, CSNK2A2, SLC28A1, TEX30, OPA1, LOXL1, GUCY1A1, EDAR, LRPAP1, ARL4D, THOC1, TRO, TCL6, ANKS1A,
C1GALT1, MPZL1, ITGBL1, EXTL2, CD248, DLGAP5, CA12, FAM171A1, CDK14, CDYL, WT1, PAX8, TDO2, AREG, CLDN10, YES1, CCT4, CALB1, RABGGTA, COPB1, RPL3, F7, SAMD9, TRPV2, USP22,
EHD3, PNOC, JCAD, ERLIN2, CLIP3, TNC, GTF2IRD1, ACTL6B, ZNF185, ARID3B, MASP2, CTIF, KMT5B, SLC10A1, P3H3, FNBP4, ATP2C1, NT5E, LPIN2, RPS7, FBXL2, SMC3, H6PD, CMAHP, PPP2R2A,
BBS1, FOSB, CUL1, RECK, DEPTOR, ANKRD27, EXTL3, WASHC5, LRRC15, TASL, KDM8, TBL1Y, SEPTIN11, HTATSF1, OSBPL9, FTCD, NNT, PCDH17, RCAN2, DCN, ARFGEF1, LRRK1, PRRC1, RBM15B, SELL,
OTOF, STK17B, IRF4, BCL7B, NRG1, MTFR1, ADAMTS2, HPN, CCN4, CSTF3, PITRM1, DCTN6, STAU2, CEACAM1, KCNK15, LRRC8D, OR2H1, CHD3, DFFB, MTDH, CRP, ADGRL2, CYP2E1, SLC22A7, LY6G6D,
LAPTM4B, CCL4, SELP

Decreased expression (293):
TRADD, EMP2, MTMR12, TUBAL3, ASTN1, FABP7, ATP1B2, OCM2, H4C1, ACADS, MGST2, SLCO1C1, BCO1, B3GALT1, SLC28A2, FGF2, ADAT1, MICALL2, TNFRSF11A, ADTRP, TXLNG, SLC4A8, PEX11A, IL17RC, BAIAP3,
ASB4, SLC25A1, PDK4, BRINP3, ZNF480, HNF4G, DIO2, LRP1B, FLVCR2, CDKN2C, LHCGR, PHKA1, SYNJ2BP, NBEA, PAFAH2, KRT32, LYZ, ANGPT2, SLC39A1, LAMB4, PAX6, EIF4A1, TRIM45, RCAN3, ATP6V0D1,
CRIP1, ZNF484, PTPRH, CCDC82, ABCD2, SORCS3, METTL16, ADGRB2, MCM5, SEMA3E, CLCA1, R3HCC1L, KITLG, PLP2, CDH10, CENPM, CNGA3, SMIM2, PEX26, THAP9, PPARGC1A, OCEL1, MAPKAPK5-AS1, SIGLEC7, CHKB,
TRIM9, MTRF1L, CRIP2, SUSD5, CHMP1A, WDR25, CSNK1D, CIAO3, TRMU, LINC01587, JOSD1, PTMA, INPP5K, SFMBT1, RHPN1-AS1, CFAP44, FRMD4A, MC2R, DCLK2, CD1E, DTNA, ELOVL4, BTD, RYR3, ZFP2,
KCNK13, SLC26A3, SYNCRIP, MUC3A, CRYBB2P1, C1orf21, SPHK1, CENPBD2P, IGFLR1, ANKRD40CL, MLYCD, THAP7, GRAMD1B, TEX13A, RPL13P5, SCARB2, PHEX, SLC9A2, ZNF440, FAM234B, SCO2, DENND2A, CCL23, ADGRL3, CDKL5,
MCHR1, BTNL2, CBLL1, TRPM8, SULT1E1, ATP1A2, HPCAL1, MEP1A, LIMCH1, ASB7, GLP2R, ADORA3, CRY1, MAPK11, APRT, SPRYD7, NPTX2, SLC16A10, NELL2, TRMT2B, NR2E1, SYNGR2, TAGLN2, GPC5, ZNF471,
ZNF343, SI, FNTB, NDUFA2, MYRIP, KRT85, DHX58, ERC2, PDE12, PTPRF, HELLS, SLC30A3, MT3, DHFRP3, ARNT2, SIGLEC1, GUCY1B2, RAD51B, HIRA, GRIA3, IPPK, ACD, SMPD2, TGFB2, HSD17B2,
SULT1B1, HHLA2, POLR2D, TXN2, SLIT1, GALR3, NR5A2, RLBP1, ZNF573, INHA, GRIA1, SDHA, HEXA-AS1, CD1B, KLHL4, ICAM1, XPNPEP3, ZSCAN5A, ZNF675, COL9A3, P2RY4, EDN3, SCAI, FBXL15, MAGEB2,
ZNF235, PIEZO1, POGLUT1, CLEC1A, ZNF614, TMEM208, JPH2, NR1H4, PIP5K1A, ARF3, SMAD5-AS1, CD44, FAM110D, SIVA1, TSPAN7, ERVMER34-1, MYBL1, SYCP2, FCGBP, TP53AIP1, CRHR2, CALML5, CIDEA, ACE, DNAJC28,
HOXA7, HSD3B1, FPR3, KRTAP2-4, HSF4, GALR1, HIRIP3, LHX2, DGKE, CDADC1, NOL12, CHST5, SLC8B1, SEC14L1P1, PDC, PPY2P, UBQLN2, ATP6V0C, NPHP1, CRCP, AP3S2, SAP30L, LGALS9, NXPH4, ATXN7L3B,
MMP11, STX4, RNH1, SH3BGRL, MANBA, H2BC17, FCGR1A, AGRP, PTGES3, BTBD18, MARCKSL1, PCLO, PAGE1, KRT33A, CTPS2, OR2J3, PLAC1, LINS1, ANTKMT, SPATA6, TNP2, PPM1E, NDUFA6, KCNIP1, KCNK12,
CWH43, NUDT7, FOXB1, GRIN2C, TIMM44, NRXN1, ZSCAN12, NAGA, ENSA, TYMP, TMEM268, RNFT2, DCT, DNAH9, NPTX1, ALDH3B2, CYP19A1, LONRF3

Set: BRD-K42769174
